Gene set: VU-0365114-2
Species: Homo sapiens
Database: Enrichr library LINCS L1000 Chem Pert Consensus Sigs
Set type: genes differentially expressed after treatment with a drug or compound
Resource: https://maayanlab.cloud/sigcom-lincs/#/Download

Up-regulated or higher (248):
AHSA1, AK4, ALCAM, ANKRD11, ARHGAP29, ARHGDIA, ARHGDIB, ARHGEF2, ARID1A, ARID4B, ATF3, ATP8B1, AURKA, AXIN1, AXL, BAG2, BAG3, BASP1, BCL3, BPIFA1, BRD2, BRD4, C1QA, C1QB, CAB39,
CAST, CAV1, CBX1, CCL18, CCN1, CCT6A, CD14, CD55, CDH2, CDH6, CHD4, CHORDC1, CLPX, CNR1, COPA, CP, CRYAB, CSNK1D, CSRP2, CTH, CTNND2, CX3CR1, CXCL2, CYTH2, DAAM1,
DCBLD2, DCLK1, DKK1, DLD, DMBT1, DNAJA1, DNAJB2, DNAJC2, DNAJC6, DST, EGR1, EIF3B, EIF5, ENO1, EPB41L2, EPS8, EWSR1, EXPH5, EZR, F3, FAM168B, FGF13, FHL2, FLNA, FN1,
FOSB, FOSL1, FXYD5, GAB2, GATAD2A, GCLM, GPI, GPM6A, GPM6B, GPRC5A, GRAMD2B, GRB2, GTSE1, HAUS2, HGS, HIRA, HK1, HMGCS1, HMOX1, HSPA6, HSPA9, HSPE1, IER5, IFRD1, IGF1,
IL11, IL17RA, INAVA, INHBA, INHBB, ITGA3, JPT1, JUN, KCTD9, KIF14, KIF20A, KIF5B, KLF9, KPNB1, KRT7, L1CAM, LAMC2, LANCL2, LAPTM5, LARP1, LASP1, LIF, LIMCH1, LMO3, LOXL2,
LPXN, LRRC59, LSS, MAMLD1, MAP7, MAST2, MATN2, MBOAT7, MET, MGLL, MICAL2, MID1, MT1E, MT1F, MT1G, MT1H, MT1HL1, MT1M, MT1X, MT2A, MUC4, MYOF, NDNF, NEFM, NFAT5,
NOP2, NPC1, NPIPB3, NR1D2, NR4A1, NR4A2, NUDC, NUP85, NVL, OXSR1, OXTR, PCK2, PDP1, PEA15, PELI1, PFKFB3, PFKP, PHLDA1, PHLDA2, PIP, PKM, PLCB4, PLK1, PLK2, PLXNB2,
PMP22, PNN, PODXL, POLR2I, PPP1R15A, PPP2CB, PRKAR1A, PRR11, PSMD12, PTBP2, PUS7, RBPMS, REEP5, RGCC, RND3, RRAS2, RRP12, RUBCNL, S100A2, SAE1, SATB2, SEC14L1, SEC63, SEMA3C, SENP6,
SFPQ, SFTPA2, SFTPB, SLC12A2, SLC2A5, SLC34A2, SLC39A8, SLC43A3, SLC7A11, SLC7A5, SLIT2, SMURF2, SORBS3, SPAG9, SPARCL1, SPATS2L, SQSTM1, SYBU, SYNCRIP, SYT17, TCP1, TGFB2, TGFBI, TGM2, THBS1,
TNS3, TPM4, TRIP6, TSEN34, TUBB4B, TULP3, TXNRD1, UBE2S, USP22, UTP14A, VSIG4, WIF1, WNT5B, YME1L1, ZBTB38, ZFP36, ZFP36L1, ZNF12, ZNF146, ZNF160, ZNF652, ZW10, ZYX

Down-regulated or lower (243):
DCK, PTPRM, CCL5, MDK, SCGB1D2, BEX1, APOL1, PLAC8, OLFM4, MRPS10, TNFSF10, IFIT1, STUB1, BTN3A3, FCGRT, GZMK, KRT13, PSME1, TFF3, JAG1, SLC1A1, CRYL1, EYA1, FANCG, ELP1,
ERAP1, HERC5, GSPT2, CST3, GPX3, QPCT, FXYD3, FIS1, SELENOP, MANSC1, RNF128, WNT5A, SCGB2A2, AMDHD2, CHI3L1, COMMD8, ESR1, SCGB2A1, LRIG1, CDK1, RSAD2, PLEKHF2, ATP5MC2, TMEM126B, PDZK1,
NR1H3, DEPP1, ADGRL4, BCL11B, PDZK1IP1, CA2, THYN1, DAD1, HSD17B2, UBA7, CXCL10, CD48, CXCL12, TMPRSS3, SIAH2, MYBPC1, KRT16, S100A12, PKP1, IFI44, SCP2, ALG6, TMEM38B, NDN, DEFB1,
KLK6, CYB5A, GZMA, POLR2G, UXS1, CPA3, MS4A3, DSG3, LY6D, EXTL2, IL32, ECHDC2, CLGN, IDH2, DES, SCML1, TSPAN8, ZNF32, HOXA5, KRT15, PLGRKT, IGFBP2, RAB4A, NKG7, FGFR3,
FKBP1B, SUB1, FBXO3, IL11RA, MFAP2, ROBO1, CPB1, MRPS16, FZD4, PCLAF, PPP1R3C, AZGP1, GCH1, GABRP, PSMB9, HEBP2, SLURP1, PTP4A3, GALNT3, GUCY1A1, CSF2RB, XCL1, CD96, TXNDC9, CD52,
LGR5, LYZ, AKR1B10, ADA, VCAM1, CA12, ADD3, MINPP1, CYP2E1, S100P, SERPINB5, PDIA6, GLRX, PPA2, ANXA4, SFRP1, SPRR1B, GTPBP8, LUM, SRC, HPF1, GPC3, PALMD, VPS28, RAB13,
PPBP, LCK, TM4SF1, IMPA2, S100A8, CLIC3, VILL, HNMT, SERPINI1, HPGD, MIPEP, ATRAID, POLR1D, NDUFB7, MMP11, RLN2, PFDN5, CASP7, EPN2, FABP4, PACSIN3, ORM1, LPAR6, DDX60, SST,
KRT23, UBE2A, PI3, ZNHIT3, TGFBR2, CRYBG1, NME3, ITM2A, SERPINB4, AKR7A3, PSCA, MYH2, APOBEC3G, LTBP1, HAT1, KLRB1, TFF2, TRIB2, SPINK1, ENPP4, COX7A2L, FCER1A, PRSS3, ANPEP, PIR,
LST1, IFIT5, BST2, CLC, RASGRP1, GNLY, PLAAT4, CD1E, TMED3, AKR1C3, CDH1, MSLN, SPRR1A, CXCL11, GZMH, NDUFA7, STEAP1, KLHL9, CRABP1, NPY1R, CST7, GAS1, EEF1A2, TST, PYCARD,
FYB1, COLEC12, S100A9, GSTM3, PDGFRA, DUOX2, GSTA4, CD2, TOP2A, SLC4A4, IMP3, RLN1, MINDY1, ALB, HSDL2, CCL8, SYNM, ZSCAN18
